ethotoin-4366
Homo sapiens, Harmonizome dataset CMAP Signatures of Differentially Expressed Genes for Small Molecules

Set type: small molecule perturbation
Association: gene-small molecule associations by differential expression of gene following small molecule perturbation
Measurement: gene expression by microarray

Increased expression (97):
SAMD4A, RHAG, DGCR2, MLXIP, PDX1, GFAP, SWAP70, KLK13, MACF1, PTAFR, MTSS1, RDH16, SCG2, RFX2, CD58, GJA8, ZC3H13, FBXL7, NFKB2, CLEC4M, KIR2DS1, FBXL18, C1QTNF1, FLRT2, SGK2,
PRKCI, KCNC1, BTN3A1, STATH, IGLJ3, COQ8B, CLTA, LINC00574, IGFBP7, TNFAIP2, PHLPP2, TP53I11, BST2, POPDC3, SYP, CYP2A6, NR4A2, ZFP64, LSP1, C19orf73, HFE, PTCRA, FCGR2C, PRLH, PLXNC1,
MMP25, OR2H2, PTPRZ1, HRH3, SFRP4, CSTF2T, ZMIZ2, CPB1, H1-3, RMND5A, CACNB1, CEP41, SLC34A1, LMNB1, CYB5A, HUWE1, PDE10A, TCF4, B9D1, ACAP1, PAX8, SHFL, SLC17A7, DRD2, FAM182B,
TRAF1, ARSA, TPP1, HOXB3, SLC6A13, IVL, NHERF2, MYCN, GJA4, SYT11, RBMS2, PPP3R1, ETNPPL, EGFR, AP1S1, TRO, KCNH2, PIP5K1A, MORN1, COL4A1, CCKAR, HNF1B

Decreased expression (99):
- EFNA3 (ephrin A3)
- GNA14 (G protein subunit alpha 14)
- ADM (adrenomedullin)
- CHKB (choline kinase beta)
- RNF122 (ring finger protein 122)
- PPARG (peroxisome proliferator activated receptor gamma)
- HCN4 (hyperpolarization activated cyclic nucleotide gated potassium channel 4)
- CUZD1 (CUB and zona pellucida like domains 1)
- CUEDC1 (CUE domain containing 1)
- ARR3 (arrestin 3)
- ALPK1 (alpha kinase 1)
- DNAH17 (dynein axonemal heavy chain 17)
- ZBTB22 (zinc finger and BTB domain containing 22)
- SIGLEC15 (sialic acid binding Ig like lectin 15)
- FSHB (follicle stimulating hormone subunit beta)
- FGF13 (fibroblast growth factor 13)
- RLN1 (relaxin 1)
- PPP1R9A (protein phosphatase 1 regulatory subunit 9A)
- H2AC15 (H2A clustered histone 15)
- RAB30 (RAB30, member RAS oncogene family)
- RND1 (Rho family GTPase 1)
- SPTBN2 (spectrin beta, non-erythrocytic 2)
- PGBD5 (piggyBac transposable element derived 5)
- XYLT2 (xylosyltransferase 2)
- PLEKHB1 (pleckstrin homology domain containing B1)
- SLC27A5 (solute carrier family 27 member 5)
- H2BC14 (H2B clustered histone 14)
- DAGLA (diacylglycerol lipase alpha)
- LIG4 (DNA ligase 4)
- CFHR4 (complement factor H related 4)
- PAK6 (p21 (RAC1) activated kinase 6)
- TCEAL2 (transcription elongation factor A like 2)
- SERGEF (secretion regulating guanine nucleotide exchange factor)
- KIT (KIT proto-oncogene, receptor tyrosine kinase)
- CEL (carboxyl ester lipase)
- NUDT18 (nudix hydrolase 18)
- LGALS9 (galectin 9)
- ZNF41 (zinc finger protein 41)
- ACADS (acyl-CoA dehydrogenase short chain)
- CGA (glycoprotein hormones, alpha polypeptide)
- LHX1 (LIM homeobox 1)
- ITM2C (integral membrane protein 2C)
- GSTP1 (glutathione S-transferase pi 1)
- STIM1 (stromal interaction molecule 1)
- ZC2HC1C (zinc finger C2HC-type containing 1C)
- H2BC17 (H2B clustered histone 17)
- TRIM68 (tripartite motif containing 68)
- HOXC8 (homeobox C8)
- KIF13B (kinesin family member 13B)
- TM4SF4 (transmembrane 4 L six family member 4)
- CYP26A1 (cytochrome P450 family 26 subfamily A member 1)
- SCARA3 (scavenger receptor class A member 3)
- KIAA0319L (KIAA0319 like)
- ARHGAP4 (Rho GTPase activating protein 4)
- USP19 (ubiquitin specific peptidase 19)
- LRRTM2 (leucine rich repeat transmembrane neuronal 2)
- STEAP4 (STEAP4 metalloreductase)
- ABCA7 (ATP binding cassette subfamily A member 7)
- ARHGEF1 (Rho guanine nucleotide exchange factor 1)
- SEMA4D (semaphorin 4D)
- DEF6 (DEF6 guanine nucleotide exchange factor)
- LOC157562
- DNASE1L2 (deoxyribonuclease 1 like 2)
- VIM (vimentin)
- DLK2 (delta like non-canonical Notch ligand 2)
- LINC03124 (long independently transcribed non-coding RNA 3124)
- CNTFR (ciliary neurotrophic factor receptor)
- HTR1E (5-hydroxytryptamine receptor 1E)
- SLPI (secretory leukocyte peptidase inhibitor)
- RPGR (retinitis pigmentosa GTPase regulator)
- CAMK1 (calcium/calmodulin dependent protein kinase I)
- TBC1D2 (TBC1 domain family member 2)
- ITGA3 (integrin subunit alpha 3)
- UPK2 (uroplakin 2)
- RECQL4 (RecQ like helicase 4)
- BTBD8 (BTB domain containing 8)
- CD79B (CD79b molecule)
- ELSPBP1 (epididymal sperm binding protein 1)
- ZNF747 (zinc finger protein 747)
- SLC12A9 (solute carrier family 12 member 9)
- RPL10L (ribosomal protein L10 like)
- CACNA1H (calcium voltage-gated channel subunit alpha1 H)
- LTBP2 (latent transforming growth factor beta binding protein 2)
- PICK1 (protein interacting with PRKCA 1)
- PLA2G15 (phospholipase A2 group XV)
- TM4SF5 (transmembrane 4 L six family member 5)
- PGGHG (protein-glucosylgalactosylhydroxylysine glucosidase)
- TPSG1 (tryptase gamma 1)
- TNFRSF14 (TNF receptor superfamily member 14)
- ZNF286A (zinc finger protein 286A)
- TRDMT1 (tRNA aspartic acid methyltransferase 1)
- TSNAXIP1 (translin associated factor X interacting protein 1)
- CMKLR2 (chemerin chemokine-like receptor 2)
- C1orf21 (chromosome 1 open reading frame 21)
- ITIH2 (inter-alpha-trypsin inhibitor heavy chain 2)
- XAB2 (XPA binding protein 2)
- STAG3L4 (STAG3 cohesin complex component like 4 (pseudogene))
- HDAC5 (histone deacetylase 5)
- LY6G6C (lymphocyte antigen 6 family member G6C)
